Set: LJP006 MCF10A 24H-withaferin-a-1.11
Species: Homo sapiens
Database: Enrichr library LINCS L1000 Chem Pert
Set type: genes differentially expressed after treatment with a drug or compound
Resource: https://clue.io/

Up-regulated or higher (108):
- ABCC3 (ATP binding cassette subfamily C member 3)
- ABHD4 (abhydrolase domain containing 4, N-acyl phospholipase B)
- AKR1C1 (aldo-keto reductase family 1 member C1)
- AKR1C2 (aldo-keto reductase family 1 member C2)
- AKR1C3 (aldo-keto reductase family 1 member C3)
- ALCAM (activated leukocyte cell adhesion molecule)
- ALDH1A1 (aldehyde dehydrogenase 1 family member A1)
- ALDOC (aldolase, fructose-bisphosphate C)
- ANO10 (anoctamin 10)
- ANPEP (alanyl aminopeptidase, membrane)
- APOC1 (apolipoprotein C1)
- AVPI1 (arginine vasopressin induced 1)
- BASP1 (brain abundant membrane attached signal protein 1)
- BLVRB (biliverdin reductase B)
- BMP4 (bone morphogenetic protein 4)
- CBR3 (carbonyl reductase 3)
- CDKN1A (cyclin dependent kinase inhibitor 1A)
- CES1 (carboxylesterase 1)
- CFD (complement factor D)
- COLEC12 (collectin subfamily member 12)
- CORO1A (coronin 1A)
- CSTA (cystatin A)
- CTSB (cathepsin B)
- DAB2 (DAB adaptor protein 2)
- DAPK1 (death associated protein kinase 1)
- DHCR24 (24-dehydrocholesterol reductase)
- DNAJB2 (DnaJ heat shock protein family (Hsp40) member B2)
- DNAJC6 (DnaJ heat shock protein family (Hsp40) member C6)
- DNASE2 (deoxyribonuclease 2, lysosomal)
- DSP (desmoplakin)
- ECM1 (extracellular matrix protein 1)
- ENDOD1 (endonuclease domain containing 1)
- ENPP1 (ectonucleotide pyrophosphatase/phosphodiesterase 1)
- EPAS1 (endothelial PAS domain protein 1)
- EPHX1 (epoxide hydrolase 1)
- ETFB (electron transfer flavoprotein subunit beta)
- FADS1 (fatty acid desaturase 1)
- FADS3 (fatty acid desaturase 3)
- FCGRT (Fc gamma receptor and transporter)
- FGB (fibrinogen beta chain)
- FTH1 (ferritin heavy chain 1)
- G6PD (glucose-6-phosphate dehydrogenase)
- GABARAPL1 (GABA type A receptor associated protein like 1)
- GATA3 (GATA binding protein 3)
- GCLM (glutamate-cysteine ligase modifier subunit)
- GDF15 (growth differentiation factor 15)
- GLRX (glutaredoxin)
- GLS (glutaminase)
- GPC1 (glypican 1)
- GPX4 (glutathione peroxidase 4)
- GSTA1 (glutathione S-transferase alpha 1)
- H1-2 (H1.2 linker histone, cluster member)
- H2BC12 (H2B clustered histone 12)
- H2BC12L (H2B clustered histone 12 like)
- HMGCL (3-hydroxy-3-methylglutaryl-CoA lyase)
- HMOX1 (heme oxygenase 1)
- HTATIP2 (HIV-1 Tat interactive protein 2)
- KCNJ2 (potassium inwardly rectifying channel subfamily J member 2)
- KLF4 (KLF transcription factor 4)
- LAMP2 (lysosome associated membrane protein 2)
- LBH (LBH regulator of Wnt signaling pathway)
- LDOC1 (LDOC1 regulator of NFKB signaling)
- LGALS3 (galectin 3)
- LRP10 (LDL receptor related protein 10)
- LTBP2 (latent transforming growth factor beta binding protein 2)
- LXN (latexin)
- MCOLN1 (mucolipin TRP cation channel 1)
- ME1 (malic enzyme 1)
- MLLT11 (MLLT11 transcription factor 7 cofactor)
- MVP (major vault protein)
- MYL9 (myosin light chain 9)
- NCF2 (neutrophil cytosolic factor 2)
- NEBL (nebulette)
- NOSIP (nitric oxide synthase interacting protein)
- NQO1 (NAD(P)H quinone dehydrogenase 1)
- ORAI3 (ORAI calcium release-activated calcium modulator 3)
- P4HTM (prolyl 4-hydroxylase, transmembrane)
- PAPSS2 (3'-phosphoadenosine 5'-phosphosulfate synthase 2)
- PEG10 (paternally expressed 10)
- PEX11A (peroxisomal biogenesis factor 11 alpha)
- PLIN2 (perilipin 2)
- PLPP3 (phospholipid phosphatase 3)
- POR (cytochrome p450 oxidoreductase)
- PRDX1 (peroxiredoxin 1)
- RARRES1 (retinoic acid receptor responder 1)
- RBKS (ribokinase)
- RGCC (regulator of cell cycle)
- SCGB1A1 (secretoglobin family 1A member 1)
- SFN (stratifin)
- SGK1 (serum/glucocorticoid regulated kinase 1)
- SLC16A3 (solute carrier family 16 member 3)
- SLC1A1 (solute carrier family 1 member 1)
- SLC7A7 (solute carrier family 7 member 7)
- SMCO4 (single-pass membrane protein with coiled-coil domains 4)
- SPOCK1 (SPARC (osteonectin), cwcv and kazal like domains proteoglycan 1)
- SQSTM1 (sequestosome 1)
- STXBP2 (syntaxin binding protein 2)
- SYT1 (synaptotagmin 1)
- TBX3 (T-box transcription factor 3)
- TFPI (tissue factor pathway inhibitor)
- TGFBI (transforming growth factor beta induced)
- TMEM45A (transmembrane protein 45A)
- TNNC1 (troponin C1, slow skeletal and cardiac type)
- TPD52L1 (TPD52 like 1)
- TPSAB1 (tryptase alpha/beta 1)
- TPSB2 (tryptase beta 2)
- TXNRD1 (thioredoxin reductase 1)
- UCHL1 (ubiquitin C-terminal hydrolase L1)

Down-regulated or lower (36):
AREG, BLMH, CA12, CCNF, CDK1, CHD7, CXCL14, DBF4, DKC1, DUSP6, EREG, FOXM1, GALNT14, GBP1, GTPBP4, HS3ST1, IGFBP2, IL1B, LAMP5, LBR, MREG, MRPS2, NBN, PLAT, PPIF,
RBM34, SCML1, SLC20A1, SPINK1, TFAM, TOMM20, TOP2A, TXNDC9, VDR, WEE1, ZNF22
